# CHEK1_knockdown_136_GSE31534

Organism: Homo sapiens
Source: Enrichr library Kinase Perturbations from GEO
Set type: genes differentially expressed after knockdown, knockout, mutation or overexpression of the named gene
Resource: http://www.ncbi.nlm.nih.gov/geo/

Up-regulated or higher (300):
ABRA, ACOT6, AEN, AK9, AKAP14, ALDH5A1, AMPH, ANGPT2, AQP5, ARHGEF12, ASTN2, ATP5MC3, ATP5MG, ATP8B1, AXIN2, BLOC1S4, BMP3, BRS3, BSDC1, BTG3, C11orf58, C15orf32, C5orf63, C6orf58, CABS1,
CACNG8, CCDC152, CCDC54, CCL26, CCNT2-AS1, CDC14B, CDKN1A, CELA1, CHD9, CIBAR1, CIMIP1, CLCA2, CLDN20, CLIC2, CLUL1, CNTNAP2, COG1, COL21A1, COPS5, COX14, COX7B, COX8C, CPEB2-DT, CRB1, CSRNP3,
CSTF2T, CXADR, CYB5D2, CYBB, CYCS, CYLD, CYP4F2, DCP1A, DENND4C, DERL1, DEUP1, DIRAS3, DIS3L2, DMC1, DNAL1, DRC9, DUSP4, DYNC2I1, EDN3, EFCAB14, EIF2B2, EIF2B5, ELANE, ELL, ELOC,
ELOCP28, ENTPD5, EPCIP, ERBB4, ERGIC3, ERMN, ERVMER61-1, F11R, FAM124B, FAM149A, FAM222A-AS1, FAM81B, FASTK, FBXW7, FLJ20518, FMO3, FNBP1, GCNA, GCNT1, GNAT3, GOLGA2, GOLM2, GPLD1, GPX2, GTF2H5,
GUSBP3, H2BC5, HAPLN4, HDAC8, HERC4, HEXB, HLF, HMGCS2, HMX2, HPSE2, HRC, HYKK, IBTK, IDI1, IDO2, IGKV3-20, IKBIP, IKZF1, IL17RB, IPPK, IQCK, IWS1, JKAMP, KCNB1, KDM4B,
KHDC3L, KIF26B, KLHDC9, KRT75, L3MBTL1, LGI1, LHX2, LILRA4, LINC00311, LINC00667, LINC01300, LINC01490, LIX1, LMX1B, LOC100049716, LOC100129550, LOC100288123, LOC100499489, LOC100506354, LOC100506530, LOC100996654, LOC101927365, LOC101927516, LOC101928519, LOC158863,
LOC221272, LOC646268, LOC727924, LOC727930, LOC728805, LOC729652, LRRFIP2, LRRN1, LRTM1, MDS2, MEP1A, MERTK, MKRN1, MPZL2, MRFAP1, MTRES1, MTUS2, MYOT, N4BP1, NAA20, NAPEPLD, NEB, NETO1, NKAPD1, NMRK1,
NSAP11, NUP188, OIT3, OLIG3, OR2F2, OR5P3, OR7D2, OSTM1, OTULIN, PAMR1, PAPPA, PAX6, PBOV1, PCA3, PCDH19, PCNX1, PDCD6IP, PDE6B, PDE7A, PDPK1, PFDN6, PIGF, PLA2G2E, PLAC4, PLCL1,
PMP2, PNLDC1, PODNL1, POM121L9P, PPM1D, PPP3CB, PRDM10-DT, PRKXP1, PRR9, PRRC1, PSPN, PTPRD, PTRHD1, PURPL, QDPR, RAB29, RAC2, RASA2, RGS16, RHBDL2, RHO, RMC1, RNF149, RPL35A, RPLP2,
RPP25L, RPS19, RPS4X, RTBDN, RTF2, RTN1, RTP5, S100A7, SCAND1, SCGB1A1, SGCD, SH2D3A, SHANK2-AS2, SLAMF7, SLC14A1, SLC15A3, SLC24A3, SLC25A3P1, SLC35G2, SLC36A1, SLC41A2, SLC44A4, SLC60A2, SNRK, SNTG1,
SNX32, SOAT1, SORL1, SP140, SPATA9, SPG21, SPRYD4, SRPX2, STMP1, STOX1, STXBP4, SULT1E1, SUN5, SYCP3, SYNDIG1L, SYTL3, TBCEL, THPO, TIGAR, TM2D3, TMED10, TMEM167A, TOX3, TRAPPC3, TRIAP1,
TSPAN1, TSPAN16, TSSK1B, TTC1, TTC3, TUT4, UBE2F, UBE3C, UBN2, UQCRB, USP30, VCAN, VNN1, WDPCP, WDR19, WDR89, XYLT2, YY1AP1, ZDHHC20, ZNF155, ZNF17, ZNF200, ZNF438, ZNF44, ZSWIM5

Down-regulated or lower (300):
ADAMTS17, ADAMTSL1, ADGRF4, ADGRG3, ADH1B, ADNP2, ALB, ALDH8A1, ALDOAP2, ALS2CL, AOAH, APLF, AQP4, AQP6, ARHGAP30, ARL11, ASIC2, ATP13A4, ATP23, ATP4B, ATP6V1G3, B3GAT1-DT, B4GALNT3, B4GALT3, BAIAP3,
BFSP2-AS1, BIN1, BMPR1B, BOLL, BRWD1, CACNG5, CALML4, CAND1.11, CBLIF, CBLN4, CCDC171, CCDC184, CCDC85C, CCDC88C, CCIN, CCR1, CD36, CD52, CD7, CDH23, CELA2B, CFAP107, CFAP210, CFAP221, CFAP57,
CFAP91, CFC1, CFTR, CHDH, CHL1-AS2, CIMIP2B, CIP2A, CLDN10-AS1, CLDN14, CLEC4D, CLYBL-AS2, COL1A2, COL6A5, CR1, CRTAC1, CRYBB3, CRYBG2, CST9L, CT62, CTTNBP2, CUL1, CUTC, CYLC2, CYP2D6, DBF4B,
DCK, DDX53, DNAH11, DOK2, DPPA4, DSTNP2, EGFLAM-AS4, EPHB6, ERG, ERICH3, F12, FAH, FAM174B, FAM234B, FAM238C, FBXL12, FCRL3, FHIP2B, FIRRM, FLJ35816, FUT4, GABRD, GALNT18, GATA6-AS1, GEMIN7,
GFI1B, GGN, GGT1, GJA8, GPR78, GPRASP3, GRIK1-AS2, GRK3, GSDMC, GUCY1A2, HAP1, HAUS1, HHLA2, HIRIP3, HOPX, HSBP1L1, HTR2A, IQCF4P, IQSEC3, IRX4-DT, KCNH2, KCNIP2-AS1, KCNJ13, KIAA0319, KMT5C,
KNL1, KRT32, KRTAP1-3, KRTAP5-AS1, KSR1, KXD1, LILRA2, LILRA5, LINC00574, LINC00689, LINC00937, LINC01348, LINC01547, LLGL1, LOC100240728, LOC100286895, LOC100288238, LOC100506274, LOC100506571, LOC100507201, LOC100507397, LOC101928201, LOC101928663, LOC101929148, LOC102723831,
LOC157273, LOC340074, LOC340340, LOC400622, LOC401312, LOC401463, LOC439933, LOC644852, LOC645261, LOC645513, LOC728868, LRR1, LRRC4, LRRC77P, LSM14A, MAGI2-AS2, MAPK4, MAPT-AS1, MELTF, MGC2889, MISFA, MMP28, MRGPRF-AS1, MRPS27, MTBP,
MTF2, MUC4, MYH11, MYH6, MYO15B, MYO7B, NAPA-AS1, NDUFS4, NLRP8, NR2E3, OBSCN, OFCC1, OPRPN, OR2L2, OR2M4, OR7C2, OR7E14P, OSM, OSR1, OVOL1, P2RX2, PAX2, PAX5, PF4V1, PFKP,
PGAP3, PIGC, POF1B, POLR1HASP, POU2AF1, PPOX, PRDM14, PREX2, PRR18, PRRC2B, PSME3IP1, PSMG4, PTCHD1, PTH, PTPRC, PTPRE, PTPRN2, R3HDM1, RAB37, RAP1A, RASAL1, RBMS2, RETN, RGS6, RIMS4,
RNF181, RNF207, RPL8, RPLP1, RPS4Y1, SCML4, SCRT1, SDR42E1, SELENBP1, SEMA6C, SERPINB13, SIM1, SLC12A3, SLC12A4, SLC1A2, SLC1A6, SLC25A42, SLC39A3, SLC8A1-AS1, SLIT3, SMAD4, SMC2, SMG1P2, SNUPN, SNX20,
SOFU1, SOX17, SPEG, SPOCK1, SRC, STAP1, STX19, SULT1A1, TAL1, TBATA, TBC1D28, TBX1, TDRD9, TGFB2, THSD7A, TIMMDC1, TMC1, TMEM120B, TMEM177, TMEM25, TMEM26-AS1, TMEM51-AS1, TMEM9, TMEM94, TMPO,
TNFRSF18, TNRC18, TRAV8-3, TRPC4, TSGA10IP, TSGA13, TSHR, TSPAN4, TSPYL6, TTLL2, TWSG1, TXNRD2, TYR, UNC13D, USP13, USP4, UTY, VIPR2, VNN3P, VSIG2, WWC1, ZNF311, ZNF681, ZNF771, ZNRD2

Study: GSE31534
